Gene set: CPD002 MCF7 6H-thiostrepton-10.0
Species: Homo sapiens
Database: Enrichr library LINCS L1000 Chem Pert
Set type: genes differentially expressed after treatment with a drug or compound
Resource: https://clue.io/

Up-regulated or higher (48):
AASS, ABCA5, AP2S1, AP3S2, APOE, B3GALT4, B4GALT1, BBX, C5, CACNA1I, CCDC144A, CCL25, CNTN1, DICER1, DSG2, EDEM3, ELAC2, ERG, ERLIN1, ESR1, GYS1, H2BC8, HSD17B11, IGHM, INVS,
MELK, NAXD, NEU2, NOTCH1, NPAS1, NR0B2, NREP, PLS1, POLE2, PSMD2, RFNG, RNF34, SGF29, SH3BP5, SLC27A3, SSBP2, TBC1D1, TRIM13, UBQLN2, UTP14A, XK, ZNF10, ZNF586

Down-regulated or lower (33):
ADAMTS6, ALDH6A1, ASMT, ATP2B2, BCAM, BCLAF1, BLNK, BLOC1S1, CAPNS1, CAPRIN1, CEP85, CLDN18, DBP, DIPK2B, GNG5, GPRASP3, HESX1, MTCL1, PTPRA, SLC25A46, SPAG7, TBC1D31, TMEM97, ZNF783, ZNF787,
ZNF79, ZNHIT2, ZNHIT3, ZNHIT6, ZSCAN12, ZSCAN16, ZYX, ZZEF1
